Organism: Homo sapiens
Source: Harmonizome dataset Tahoe Therapeutics Tahoe 100M Perturbation Atlas
Set type: drug perturbation
Association: gene-drug perturbation associations by differential expression of gene following drug perturbation
Measurement: gene expression by RNA-seq

Increased expression (100):
ACTG1 TIMP3 GAPDH DDX1 LPIN1 B2M GULP1 VIM PICALM EIF1 ENAH SLC38A2 PABPC1 NAP1L1 YWHAE RPS6 JMJD1C RPS21 HSPD1 KLF7 ZBTB20 RPL19 HIP1 RPS12 BMPR2
AHNAK ZSWIM6 FTL NUFIP2 SLITRK6 KTN1 CALD1 TBL1XR1 NALF1 TNPO1 HSP90AB1 ERO1A MAP1B PPP1R12A EXOC6B ANTXR1 TFPI EEF2 MSI2 UBE2H RPS15 YWHAZ THBS1 ITGAV H3-3B
RPL31 GNA13 DGKH RPS3 RPLP1 RPL38 RPS10 RPL32 RPS27A LSAMP UBE2Z N4BP2L2 TPR ITFG1 EGFR TMTC2 PGK1 PLOD2 ZEB2 RPL35A OTUD7B SQSTM1 LAMP2 TIMP2 RPLP0
MEGF9 ITPRID2 KYNU SMURF1 FBXL2 HIBADH KIF26B ERC2 PTPRM ARPC2 SRRM2 SYNE2 UBC KDM2A RPL4 SERINC3 USP53 ELF2 ZNF148 CDK19 EIF5 TMED2 RUNX1 MYO1D NEK7

Decreased expression (100):
NRG1, IGF2, LRFN5, PTPRD, PRKCA, RBMS3, CPED1, RPTOR, CDH10, LGR5, REV3L, HNRNPA2B1, NF1, NPAS2, LINGO2, TAS2R14, HMGA2, COL3A1, EXT1, PDE10A, EGR1, P4HA1, MYO6, FAM107B, UBR5,
TENM4, BICD1, NCAM2, SMYD3, LRBA, SDK1, ASPH, THSD4, PDE3A, MEF2A, SEC31A, DNM3, GBE1, MTHFD1L, ZC3H11A, CACNB2, ZNF638, HSPA5, CTNNB1, PITPNC1, DTNA, AFF3, PRKAR1A, ASCC3, ATRNL1,
LRRC7, KIAA1217, MCL1, TET1, PTPRE, PRPF3, FAM13A, GPC6, PRKCE, XPR1, NDRG1, RGS4, PTPRK, PLPP1, HSPA9, CHD9, SCFD1, RAD51B, DPH6, MAPK10, CADM1, PTGES2, ARIH1, GPBP1, KCNIP4,
CTNNA1, PDIA3, NREP, CDH13, RAB7A, CREB3L2, AGAP1, DHRSX, TCF12, SYNCRIP, LRPPRC, C1orf21, AKAP13, IL1RAPL1, DDR2, PDE4D, GOLGB1, AEBP2, MDM2, VMP1, COL4A2, ACBD6, STC1, NPAS3, GRK5

Gene list: XRK3F2_CHP-212
XRK3F2 perturbation in CHP-212 cell line (Tahoe Therapeutics)
